Gene set: MGS1393 Murine muscle 2d post treatment TLR4 agonist GLA SE v control PBS treated GSE43373
Species: Mus musculus
Database: Enrichr library SysMyo Muscle Gene Sets
Study: GSE43373
Set type: genes differentially expressed in disease samples or models against controls
Resource: http://sys-myo.rhcloud.com/

Up-regulated or higher (256):
Sh3bgrl3, Nipsnap3b, Ccl6, Lipa, Bst2, Psmb2, Msr1, Cd48, Psmb9, Ifit2, P2ry6, Tbcb, Arpc2, Fcer1g, Emp3, Capg, Trim30a, Slfn4, Mt1, Gbp2b, Igsf6, Ifitm3, Pip4k2a, H2-K1, Cxcl10,
Psme1, Irgm1, Lgmn, Rilpl2, Ifih1, Clic1, Clec4d, Mndal, Ly6a, Tubb6, Psmd8, Cotl1, Nckap1l, Clec4a3, Ptpn18, H2-D1, Plcg2, Vim, Rassf4, Fcgr2b, S100a4, Csf1r, Lst1, Hnrnpl, Ccl12,
Cfp, Arrb2, Fcgr3, Anxa4, Adgre1, Ric8a, Ly86, Casp1, Ncf4, Ms4a4c, Casp8, Was, Ms4a6c, Pld4, Flot1, Tspo, Cxcl9, S100a9, Nadk, C3ar1, Plxnb2, Hacd4, Nmi, Lgals1, Ripk3,
Tyrobp, Lcp1, Tmem38b, Acp2, Srgn, Fcgr1, Lcp2, Ptpn6, Mpeg1, Pirb, Rap1b, Tceal9, Lyn, Samsn1, Prdx1, Gbp7, Laptm5, Cd14, Samd9l, Rtp4, Pstpip1, Ifi202b, Clic4, Psmd14, Samhd1,
Psmd3, Calr, Rnh1, Ctsh, Upp1, Pomp, Litaf, Themis2, Tubb5, Tlr1, Iigp1, Cd52, Acod1, Pfn1, Arpc3, Lair1, Fxyd5, Vwa5a, Plek, Lgals3, Cyba, Spcs3, Itgam, Ctsd, Bst1,
Ifi30, Slc11a1, Dpp3, Mcm5, Ms4a6b, Irf7, Rgs19, Serp1, Ms4a6d, Ptprc, Cyfip1, Grn, Lyl1, Lrrc59, Prkcb, Ikbke, Mmp3, Rsad2, Tubb2a, Hck, Emb, Tmem106a, Fermt3, Cd68, Mvp,
Gpx1, Gzma, Nrros, Erap1, Ifi35, Dnmt1, Cndp2, Myo1f, Rexo2, Htatip2, Prr13, Gpr65, Acsl5, Rab32, Serpinb1a, Slfnlnc, Oasl1, Stat1, Mcm6, Mustn1, Bax, Ap2s1, Cstb, Ccl9, Rrbp1,
Mcub, Pnp, Cap1, Hal, Tmsb4x, Psmc4, Arhgdib, Arf6, Il18bp, Sod1, Lyz2, Ctla2b, S100a10, Serpina3g, Ly9, Saa1, Fcgr4, Hprt1, Slfn2, Apobec1, Nt5c, Slc30a1, Ifi44, Eif4ebp1, Rhoc,
Atp6ap2, Ctsc, Psmb8, Cmtm7, Ninj1, Ubd, Ifitm6, Lpxn, Spi1, Gba1, Ctss, Coro1a, Efhd2, Cybb, Ifi44l, Ctsz, Cd44, Mx1, Ccl5, Ctla2a, Cd53, Chil3, Alox5ap, Hgs, Gbp2,
AB124611, S100a8, Itgb2, Nelfe, Tapbp, Txn1, Rab8b, Saa3, Trpv2, Rrm2, Ly6e, Psmb10, Ifitm2, Psmd13, Actb, Wfdc17, Il18, Irgm2, B2m, Bex1, Timp1, Parp3, Actr3, Ifi209, Nsmce1,
Edem1, Aif1, Anxa2, Rab5c, Pir, Fpr1
